Organism: Homo sapiens
Source: Enrichr library RummaGEO DrugPerturbations 2025 (part 1 of 2)
Set type: genes differentially expressed after treatment with a drug or compound
Resource: https://rummageo.com/

Up-regulated or higher (1790):
ABHD10, IPMK, FZD9, NXN, DACT3, A4GALT, MYO18A, BMP8A, CFAP46, C20orf96, SLC25A23, SAR1A, BPHL, HS1BP3, SNAI2, IZUMO4, MYO5B, AFAP1L2, TRPM4, NR4A1, TSC22D1, SEMA3G, LRRC28, TTLL6, MAPK8,
TACC1, BCORL1, LMCD1, ROBO1, TUSC2, ACSF2, BBS7, TPMT, RNF13, ABLIM1, GABRB2, SOD2, TMEM38A, RCAN2, BMP2, SCIN, RAB40B, CSDC2, HMCN1, CCDC148, EFEMP1, VSIR, OAZ1, TNFRSF9, ICAM1,
CTNNBL1, PAQR3, SRP54, SLC25A44, FAM8A1, VGLL3, FAM241A, TTLL7, AREG, ATG2B, TEAD3, IGSF8, RIPK4, RSU1, FAM171A2, B4GALNT3, BBS10, ANKS6, SFTPA2, PDLIM4, AZGP1, ABCB9, HSPA1A, TNFSF9, HYCC1,
PLPP6, TLCD4, STK4, PIP5K1C, CFAP57, FAM117A, GZF1, STK38L, VIM, FLNA, ARRDC4, CPT1A, HPS3, CDPF1, CSRP1, TANC2, IGSF9, ALAD, YKT6, LIPG, AAMDC, FAM153A, SNAI3, FGF9, CPEB4,
SPTLC3, ODAPH, SMIM14, RASGRP2, SESN3, ZDHHC11B, SDC4, DUSP5, SHQ1, MRNIP, FAM91A1, ATP6V0A1, DMKN, ERGIC1, SEC14L2, PDK2, FCGBP, MIGA2, CCDC126, RNF138, VPS33B, LHX6, NPRL2, ARID5A, STAT3,
SEMA6C, PRKAR2B, SLC25A30, NOTCH3, PRXL2A, TNIK, PRSS3, ELOF1, CCDC88B, KREMEN1, PTPRH, LOXL2, AHNAK2, PDE4DIP, SPANXN3, DPM1, F3, TRIM25, CLDN1, TWSG1, GMNN, PGF, GNAI2, CTSH, COL1A1,
EPPK1, JAK1, FZD4, TRAPPC4, VPS26A, TESK2, ACAA1, PIP5KL1, TMEM52, PPP2R3A, ANKEF1, CHMP1B, HEATR5A, ARHGEF18, MARCHF3, STC1, HDGFL2, ZSWIM6, HABP4, CLCN2, RMC1, RAP1GAP, COL4A4, TUT1, PPP1R13B,
APLN, ZNF555, WDR59, SLC44A2, TMEM8B, PEX6, MAP2K3, CCNYL1, SNAI1, VAMP1, GALNT10, METRN, LRRC3, CDKN1C, CDKL5, USB1, C21orf91, UBE4A, RND1, IFT57, FYN, MPV17L2, TLR5, FAM161B, MCOLN1,
RRAGA, ELF3, CACNB3, RIMKLA, TLCD3B, TBPL1, REPS2, DYNC2I1, ZMYND10, IDH3A, COL20A1, RNF182, PKD1, GPS2, ARHGAP20, RNF24, PGM3, KRTAP2-3, SLC35D4, CALCOCO1, CKB, CRY2, AP1S3, DOCK6, BIRC3,
PBX4, BAIAP2, ARHGEF3, PRND, EMC2, SZT2, MINPP1, LRWD1, TCAF2, FAM171B, ANKZF1, IFT80, CCDC160, CRISPLD2, SPSB3, C1QL1, FHIP1A, NEURL1B, RADX, ARID4A, IFT52, KATNB1, PLA2G12A, NDRG1, NEDD4L,
CREG1, C2CD2L, MMP13, CYP27B1, EIF5A2, ARHGAP9, PCYOX1, ABCA2, EFR3B, GPSM2, VDAC2, CEP19, ZCCHC24, ASS1, JUP, CGNL1, CNIH2, HYKK, KIFC2, ADAM12, DYNLL2, PPP2R5D, TDRKH, B3GAT3, RRM2B,
RCOR2, INPP5F, WDR26, FLYWCH2, S1PR2, ZNF385A, MYORG, PGPEP1, TMEM65, NBEA, GSN, HOOK2, PPARA, CNNM4, MIMS2, MAPRE2, SRXN1, FCHO1, TRNP1, TMCO1, DSEL, ZFP36, TLN2, MFGE8, INPP5J,
SPNS2, INAFM2, TMEM127, TJP3, LRRC75A, ZNF516, MAOA, KIF3C, PGBD5, TENT5B, AGTPBP1, LDHD, ORMDL3, MTM1, GAPVD1, NEBL, SHISAL1, ARHGEF12, GNAL, DLC1, SBSN, IRGM, DYNLL1, CREB3L1, SUSD3,
DUSP10, UNC119, MARCHF2, PLEKHB2, HMOX1, ANKRD42, EPAS1, NFKBIZ, RNFT2, NATD1, FCHSD1, SRCIN1, SRRM3, BMP6, ARL14, RAB30, DUSP15, IGF2R, SPATA13, MOSPD3, TNNC1, PHF1, PPM1L, FLYWCH1, CRAT,
CCDC68, MAPK8IP3, MAPRE3, DOP1A, KIF3B, FANK1, UBE2H, ATP8A1, RCN3, HERC3, TTC7A, LRBA, AKR1C3, TSPYL5, CHRM4, REEP2, NEDD9, TSPYL1, C11orf24, MSX2, CYP39A1, SREBF1, CLASP1, UTP14C, TXNRD1,
MAGED4B, SPAG9, KDELR2, LYST, GIPC1, ST6GALNAC3, DNAI7, EPOR, GRAMD1A, ZKSCAN1, ARHGAP35, RAB3D, PPM1E, CORO1C, SEPTIN6, PIK3C3, CPNE3, MLF1, SLC29A4, FOXO4, RTN2, RECK, MCTP1, PCDH1, ANKS1A,
TMOD2, RGPD5, NIM1K, HMGCS1, VWA3B, BACE1, CHST2, TSPAN33, RAD9A, TRAK2, CARMIL3, SH2D3C, HDAC3, TSPAN15, EGFL7, ULK4, SPATA2L, PHOSPHO1, HID1, MEF2C, CFAP99, TTYH2, NIT1, HES7, KIF21B,
GARNL3, SECISBP2L, SYTL2, MARK4, SLC9A7, FNBP1L, FLVCR2, AHR, TFEB, ATP6V0B, SLIT2, NR6A1, MAGT1, GRB2, STX6, WRAP53, TNFAIP1, PADI2, WDR31, SMOX, SEMA4G, PARD6G, SSBP2, SRGAP2, DDR1,
DTX4, GUCY1B1, STARD10, GOLM2, PABIR2, ARC, TNXB, RFPL4A, SLC17A5, SYNJ1, MKNK1, TMEM184B, ISG20L2, SLC38A12, CFAP184, UBLCP1, CLMN, DKK1, APLP1, ENAH, SLC36A1, GSDMB, MITF, AIF1L, KBTBD3,
PLEKHA8, DLX3, HLTF, SHOC2, ABCD1, PLEKHH2, NKX2-1, WDR19, NHERF1, GDPD1, PTGFR, ANKRD35, CEP104, PLCG2, HECTD3, LIMA1, NPTN, TOR1AIP2, PDK4, GTF3C1, NANOS1, ISG15, CHMP2B, SNN, ADGRV1,
BAIAP3, CRIPT, TRAFD1, NIPAL3, STRBP, KLHL25, PNMA8C, PHLDB3, SAMD9, TMEM63B, MCF2L, ATXN1, MICAL2, SBK1, ZNF385C, TEX2, PPP2R5B, NYAP1, MAPKAPK2, TMEM50B, JAK3, EIF4A3, PTGES2, SYAP1, POLR3GL,
HPGD, EML4, EOLA1, TNFAIP3, CYP2U1, CPM, BCL10, ANKRD13A, CRABP2, TMEM86A, SLC41A2, FSCN1, DNAI3, LRRC32, CSPG4, FBXO3, PPFIA4, RRAS2, EVI5L, MNAT1, BTG2, SH3PXD2B, KCTD17, IL2RB, CDC50A,
TUBAL3, ACOT7, SCOC, GPR20, AKR1B1, VWA5B2, DNAL1, PLCL1, TP53INP1, SMARCD3, TMEM132A, POTEF, SAMHD1, SLC27A1, VWA5A, NRGN, AKR1B10, NOP9, CCDC28A, FAM227A, RGS16, MYO9B, HES4, GDPGP1, DMBT1,
C11orf96, GDF15, RGS14, MLXIP, LLGL2, TACR1, STAT1, TMEM41B, CNN2, NDFIP2, PLK3, PTPN1, SIPA1L2, ARL6, IQUB, ABCD3, ANKRD1, ATG2A, CHCHD7, OCLN, PPARD, THRA, PCSK1N, TAC4, POU3F1,
ZNF778, SLC30A3, ANO10, IFI27, ACAP3, MT1E, CALU, NANS, MXI1, INSIG1, LTA4H, FBXO44, MSMO1, PCYT1A, KRT81, CYTH4, PCDH20, PDE5A, ERP44, SLC9A9, GRK6, TRIM62, PTPRU, VAV1, BMP2K,
LTB4R, FLG, SBF1, CCSER2, BCR, TENT5C, NR3C2, KLHL36, SLC25A10, PTGER2, GPATCH11, IL17RD, HPSE, MPC2, UBL4A, PLXNA3, RGS17, EFNB1, SYT12, PBXIP1, PADI3, CORO2A, GTF2B, PPP1R1B, SIDT2,
SPON1, KIF3A, KLHL7, ERRFI1, ID4, ANKRD27, KIAA0513, ACTG1, STON1, MGST3, EVI5, PITPNA, SNAP23, ZBTB42, CALR, FUCA1, RPAIN, CYFIP2, COL8A2, FNDC11, EPB41L1, COTL1, ENPP5, ANO8, DUSP12,
USP20, PMEL, SLC23A1, ZNF761, ATP7A, DEPP1, RNF114, S1PR3, SPINT1, FLNC, RETREG1, RANBP10, VPS53, EFCAB12, CLBA1, TRIM52, PRSS35, TPRG1L, ARG2, OPRL1, CALM1, IFI6, SVOP, RHOQ, RDH12,
JARID2, ATP2A3, FBXL18, PAOX, RNF150, NFIL3, TM2D2, KANK3, ZNF622, GMPR, TIMP2, MISP3, MAP1LC3B, GPRIN3, LARGE2, SLC38A1, TMTC3, SNAP29, TLE6, DDHD1, EXOC6B, KIAA1217, MYBL1, SERP1, NFATC2,
GRIN2D, SMURF2, SLC2A12, SMIM10L2B, PROCR, IQSEC1, INPP5K, PLBD2, GMNC, RADIL, PHETA1, RORB, NAT16, MAN2B1, EFNA3, TBC1D16, PLXDC1, SPATA2, SYVN1, ST3GAL1, DNAH6, DDX24, CCL20, ABTB2, CHORDC1,
SH3BP4, MOCS1, TRIM2, PPP4R4, SH2D3A, MYC, NTNG2, BCL11A, RNF141, USP35, TANGO2, TOP1, PPP1R3C, H2AC6, INTS5, GM2A, IGFBP3, MAP2K6, FOS, ARVCF, ULBP2, RAB43, KDM5B, CITED2, PREPL,
JPT1, F2RL2, BCAS4, BCAM, POLR2E, APBA1, PACS1, MAPK8IP1, ELL2, AZIN2, LRRN1, VAT1, GALNT17, ROPN1L, MEGF9, GRK4, CHST11, MATCAP2, GLI1, RNF128, SPIRE1, DHRS2, EHD1, CYP1A1, IL1B,
WASHC4, RPS6KA2, CDK7, THSD1, DNM1, TMEM25, IL21R, GCDH, SPRY3, CYRIA, ATRN, CRYBG2, TFDP2, ARRB2, GPRIN1, CCDC85A, ATG101, TESK1, FAM234A, PAPSS1, DENND10, RSPH4A, APLP2, PIGH, BRD3OS,
SLC2A4, EFNA4, EPB41L2, ARMH4, SLC16A12, EREG, ETV7, SLU7, ZFYVE1, ETNK2, CORO1A, RND3, RPUSD1, ARID3B, TSPAN13, ESPN, PCYT2, EML6, RARS1, ERN1, GPN3, CD276, OLIG1, SERTAD2, ZNF439,
SCG2, PI4K2A, RUNDC3B, ORC4, GDE1, SCYL2, KRT19, LRRC1, LMBR1L, TRAPPC9, CCND3, GRID2IP, IRF6, CERS4, ALAS1, ABCA7, PLS1, HEBP1, MGAT4A, TXNDC12, PELI2, ACSL3, EFNA1, HADHB, STK32C,
BLVRA, PDZD7, HEYL, TMOD1, SERPINE2, CLIP2, GDF11, RIIAD1, CAMK2G, MBOAT2, NDRG4, PEAK1, DUSP8, SPTAN1, FRMD8, FASN, MT2A, PAQR8, ABHD2, SPTY2D1, AMOT, SLC8B1, ARHGEF10, GPRC5A, ZNF540,
DYRK3, ZNF367, AKAP13, ACOD1, C1orf226, GLIPR2, TUBB3, CPTP, MAP1LC3B2, CYS1, MSANTD3-TMEFF1, IFI30, CNGB1, OSBPL6, TENM1, METAP1, ATP1A3, CCDC40, HS2ST1, BMF, DNHD1, PI3, ADRA1B, CRY1, MTUS1,
PLEKHM1, MLEC, TUFT1, ARHGAP12, RSPRY1, GNG7, CLSTN3, NGFR, TRIM3, WDTC1, ADGRL1, SEPTIN5, EIF4EBP2, SYNGR3, ADA, SUSD6, ARHGEF4, MAL2, CAMSAP3, TIPE1, WNT4, GNS, LIPE, RELL2, TSEN34,
THBS2, FKBP14, AHCYL2, RNF185, DMAP1, RAB26, XRRA1, NPL, ACBD7, CD24, THEMIS2, AK7, DOK4, CDH23, PPARGC1A, EZR, CBFA2T2, PRR36, PRKCD, SMPD3, OSER1, UBR2, RGS4, SHC4, ATG4A,
EGR2, GVQW3, PTX3, ACSS2, CD40, MPP2, ENTPD3, RIC1, SLC17A7, IRS2, SNX18, HERC1, LACTB, HSPA1B, TOX4, FAM131A, SUN1, NOVA2, ERBB3, CEP70, UBTD1, SLC30A1, STIMATE, LIFR, SECTM1,
HAL, PCBP3, TOM1L2, TFPI2, ALDH6A1, BMP8B, ZCCHC17, NTAQ1, ZBTB46, ZCCHC2, HS6ST3, SEMA4F, SUFU, AHDC1, DISP2, CLTCL1, LPCAT3, PPP3CA, GRK5, TTC21A, ANXA1, GRHL1, FLNB, NUMBL, TP53BP2,
GFOD1, DNAJC1, PELI3, RAB8B, ATP2B4, DOK7, UBASH3B, HDAC5, HSD17B4, RPAP3, DZIP1, COPB2, ELMOD1, LGMN, ZNF277, ST6GALNAC4, CSRNP1, POC1B-GALNT4, CXCL1, ID2, BAMBI, CCDC28B, IER3, TSPAN9, PPFIA3,
DOP1B, LYPD3, TCF7, SIRT2, COL5A1, RAB3IP, AHCYL1, RIOK3, JCAD, ABCA1, ZCCHC14, KHK, CA12, FBH1, TMEM205, DHCR24, SLC6A8, BRMS1L, GLRX5, NDNF, RAP2A, TXNIP, ULK1, PAQR5, DAPK3,
CYTH3, AFTPH, CCDC87, CLSTN1, LMOD1, KCNC3, SLC25A27, MFN1, CNTN1, KIF20B, DMBX1, FARP2, DEPDC7, IGFBP5, LDLR, TDRP, GLS2, KCNH3, MLXIPL, PRKCG, CDC42EP5, CGRRF1, ALDH1B1, FRY, PCP4L1,
DAAM2, FA2H, RFX2, ODAD1, ARFIP1, RIMS3, AQP3, TMEM121, GRTP1, CASTOR2, ZNF774, IPO13, ABCD2, BBOF1, TSC22D2, PPME1, SH3BP1, CTR9, IRGQ, NPC1, SMIM1, C6orf89, ARHGAP26, ANKRD46, TMEM198,
ZNF213, EHF, NRXN2, ATP13A2, ATP8B1, PEX16, HES2, C1D, ZDHHC3, MEOX1, TSNAX, DHX29, GSKIP, STXBP1, FAM53C, SHH, PTPN13, TBXA2R, KIAA0930, IFIT1, FAM131C, HSDL2, CELSR2, COX6B2, IFT20,
CYB5R1, SMAP2, DNM3, RHOB, CYP2S1, PCDH9, ANXA2, ANKRD34A, ST3GAL5, REEP6, CASP9, MICA, L1CAM, ABHD8, C2CD4C, IGSF3, EPS15L1, GIT1, ATP6V1H, AK1, PLEKHD1, BORCS8-MEF2B, CFAP70, NCKAP5L, WASF3,
ZER1, CRIP2, HSPA12A, FOXO6, SHANK3, TPST2, ROGDI, GADD45A, BMAL1, MYCL, CAPN5, KREMEN2, PWWP3A, OSBPL8, CLU, EFNB2, CCN2, SNX29, CTNNBIP1, CITED4, DNAJB11, RAB11FIP1, OAT, ZNF841, MAP4K2,
H2BC5, USP2, MAST3, PALLD, LRRC15, TC2N, HEY1, RMND5A, ATP6V1C2, MAFA, ELMO2, LAMP2, ELOVL3, TMEM120B, MTHFR, KDR, ABHD4, H1-0, STOX2, CCDC85C, PTCH1, FBXO33, DRC10, LZTFL1, AP2A1,
VASH1, KLHDC10, PLAT, GCH1, SYT7, YPEL2, DPF1, STYX, CNN1, SNX2, DENND3, NKIRAS2, VPS13D, RAB11FIP4, RABGAP1L, DNAAF3, C3, ZNF558, PTK2B, TIPARP, TM7SF2, ABAT, RAB3A, CTNS, CEBPB,
P4HA2, BAK1, RASSF3, RBM11, HOMER2, BCL11B, DIXDC1, FGFR4, TMEM45A, KLHDC8B, SPEG, SETD3, TNFRSF11A, SORT1, SUPT5H, HECTD4, ATG4B, ZNF488, HKDC1, SLC52A3, SH3BGRL2, HIP1R, SLC25A42, SSBP3, FAM120B,
CPA4, MYO1E, ENO2, RITA1, RFESD, CEP170B, KNDC1, ADAM11, SLAIN1, FHDC1, CCND2, MPP7, PLCH2, SIRT7, FREM2, SNAPC1, PGRMC2, NXPH3, ASAH1, JAG2, NCOA3, TIGAR, MCC, TRIM6-TRIM34, NKX2-8,
CXCL16, IFT54, PRKCA, SLC31A1, SIRT4, KDM4B, LRRIQ1, NXPH4, CNOT12, ATP6V1D, MCAM, GGA2, AVPI1, LARP4, RASSF4, PBX1, KLHL26, YPEL4, SLC39A6, DGKQ, ACSL1, ALDH4A1, SNX30, TPPP, C1orf52,
HAPLN3, RPS6KL1, IFT88, RAB11FIP5, CASZ1, LPIN1, CCDC112, IDI1, ALS2, FBXO2, ARID5B, ASB6, TXNDC16, C9orf78, LAPTM4A, GCA, ZFP41, TAF3, LMBR1, PEG10, SYPL2, PLPPR2, UAP1L1, PLK2, EPB41L5,
ACSBG1, UBC, LRATD1, ADRB2, POLR2B, ARHGAP45, HSPA5, PLIN5, FGD6, PTGER4, VCL, GSTM3, VWA1, SLC45A1, ABLIM2, RALGPS1, MAPT, GGCX, SEL1L, CNGA1, DCBLD2, MRAS, SLC16A13, LRAT, SERPINB2,
SMARCD2, DENND2C, CHKA, IL1RAP, ACADSB, MEIS3, SPATC1L, GBP2, DAG1, MED20, SORBS1, MAP9, FGFR1, RAET1G, CRTAC1, GOLGA7B, HDAC11, PDPK1, SESN2, ABCG4, SLC45A4, POLG2, DNAJC6, FAM222A, CDK18,
RASA4B, PIM2, STAT2, TMEM170B, ARL3, ZNF365, RTN4RL2, FAM219A, CAMK1G, TGM2, NHSL3, NQO2, SWAP70, TUBB4A, PER1, CEP131, EPHB3, NEO1, GPRC5B, EEIG1, NES, RAB10, TNFRSF1B, GLCE, EPHB2,
BSN, ARK2N, RHBDL3, TMC4, ADGRA2, IFFO2, CYSTM1, ACHE, RTL5, STOML1, GOLGA6L9, LAMP3, SYP, ZNF843, KIRREL2, ATOSA, BMERB1, PKNOX2, HPCAL4, BCL6, SERPINB9, WDR17, FOXJ1, CYB5R4, PLCB3,
RHPN2, THBS1, RHPN1, HAND1, ASAP1, EML1, SERPINI1, DNAJB13, PRKD2, CASTOR1, KDM7A, RASD2, CYBC1, CXCL8, CITED1, VDR, PLCXD2, GABBR1, FAM89B, MYZAP, ATP6V1B2, ABRAXAS1, F11R, GLRX, CALCOCO2,
PIKFYVE, NXF1, SSTR2, EFHC1, ZNF703, XPR1, H3-7, CYLD, MFSD12, GDPD5, CSRP2, LMTK3, ABHD17A, FRMD5, RRAD, BDNF, GOLGA8N, FRG2, FAM220A, WIPI1, SH3GLB2, KLHL28, RTN3, CXADR, CDK5R2,
TRAPPC6A, ATP6V1C1, TSPAN2, CHEK2, CTTNBP2NL, PKP2, CCDC110, SNAPC2, GALM, ITPR1, ADARB1, TTC29, SLC38A4, ADGRB2, EHBP1L1, HYOU1, KLHL32, PPM1J, CFAP298, LRATD2, VPS37D, SEC22B, CLCN3, LAYN, OASL,
ZNF28, ATP6V1A, SAMD4B, SOWAHB, TRIM35, AMPD2, ASPHD2, TENT4B, CYB561D1, HES6, CCDC184, C2orf81, ENDOD1, EXT1, PIERCE1, SERPINE1, SCGB1D1, ENGASE, CDKL2, INPP5B, SEPTIN3, DHX57, TNFRSF10B, H1-10, SEMA3F,
FBXO32, PKIG, CYTH1, SPEF1, TMCC2, RTBDN, SCPEP1, LUZP1, RPS6KA1, SAV1, POGLUT2, DNASE1L1, ATP6V1G2, CFAP300, AFAP1, SLC2A3, IDH1, ARMC9, DNAAF11, GSTM2, NRBP2, RASA4, CADM4, OTULINL, SP6,
NPC2, RASSF10, INPP4A, CDH15, LYSET, KRT86, VASN, WNT11, CMTM8, NABP1, KCNS3, ARL4D, ADAMTS7, NPHP1, ZNF260, KCTD5, LIPH, C1orf116, CEBPA, TMEM92, MMP15, CREB3L2, STARD5, IER5, HIP1,
GPR173, FAM107B, NOA1, LRRC8E, MSRB1, MAX, TUBB2A, RGMA, TECPR1, GIPR, IMPA2, KLF4, PRICKLE2, SYTL3, SAA2, AGFG2, EXTL2, L2HGDH, PNPLA2, SEPTIN4, LLGL1, ATP6V0D1, VXN, WHRN, SLC4A11,
LRRC73, PLCH1, PAIP2B, ID1, PEDS1, TMEM74, KCNJ10, GRN, ARHGAP29, TEX14, TMEM169, CCDC24, CBX7, DLL4, ZCCHC12, STX7, SCN1B, GMCL1, CYP46A1, TESC, DIRAS1, MOSPD1, MOB2, MMAB, STAT4,
GOLGB1, TMEM61, DNAJB1, COPS8, TBC1D2B, TCP11L2, SUSD4, TSEN54, ATP1B1, CTIF, UBE2O, CACNA1G, KLLN, CAVIN1, STIMATE-MUSTN1, COG2, ACBD4, STX12, SLC22A31, C4orf33, SNPH, CGN, SLC8A2, ARFGAP1, NR4A3,
AMN1, MIA3, BCAS1, ZMIZ2, CABLES2, ATP5MF-PTCD1, PSD3, TUBA1A, ANKRD22, MAPKBP1, PLA2G15, ATP7B, PALM2AKAP2, YIPF1, MBNL2, LCA5, RALGAPA2, DNAJB5, PDGFRB, EDA, EEPD1, SOWAHA, MNMIP1, ZSWIM8, NMT2,
RNF122, ADORA1, CHST6, MATCAP1, CDON, ASMTL, TMEM14A, PFKFB4, CREB3L4, HYCC2, SERAC1, KLHL29, C7orf57, FKBP7, CREB3L3, MAFK, PEX11A, GPR155, TMEM102, CADPS, IL1A, KDM1B, EXTL1, NKX3-1, VSNL1

Set: GSE236280 0 V 1 PANOBINOSTAT HUMAN
Study: GSE236280
